LJP005 SKBR3 24H-torin-2-0.37
Homo sapiens, Enrichr library LINCS L1000 Chem Pert

Set type: genes differentially expressed after treatment with a drug or compound
Resource: https://clue.io/

Up-regulated or higher (127):
- ABCA1 (ATP binding cassette subfamily A member 1)
- ABCC3 (ATP binding cassette subfamily C member 3)
- ABCG1 (ATP binding cassette subfamily G member 1)
- ACSM3 (acyl-CoA synthetase medium chain family member 3)
- AFF1 (ALF transcription elongation factor 1)
- ANKRA2 (ankyrin repeat family A member 2)
- ANXA1 (annexin A1)
- ATP5MC2 (ATP synthase membrane subunit c locus 2)
- BACE2 (beta-secretase 2)
- BNIP3L (BCL2 interacting protein 3 like)
- BPHL (biphenyl hydrolase like)
- CASP4 (caspase 4)
- CD44 (CD44 molecule (IN blood group))
- CD55 (CD55 molecule (Cromer blood group))
- CDH11 (cadherin 11)
- CDKN1B (cyclin dependent kinase inhibitor 1B)
- CDKN1C (cyclin dependent kinase inhibitor 1C)
- CEMIP (cell migration inducing hyaluronidase 1)
- CIRBP (cold inducible RNA binding protein)
- COLEC12 (collectin subfamily member 12)
- CTH (cystathionine gamma-lyase)
- CTSL (cathepsin L)
- CXCL2 (C-X-C motif chemokine ligand 2)
- CXCL3 (C-X-C motif chemokine ligand 3)
- CYFIP2 (cytoplasmic FMR1 interacting protein 2)
- DNAJC12 (DnaJ heat shock protein family (Hsp40) member C12)
- DOCK9 (dedicator of cytokinesis 9)
- DUSP1 (dual specificity phosphatase 1)
- DUSP4 (dual specificity phosphatase 4)
- ECHDC2 (enoyl-CoA hydratase domain containing 2)
- EEF1A2 (eukaryotic translation elongation factor 1 alpha 2)
- EEIG1 (estrogen-induced osteoclastogenesis regulator 1)
- EIF3D (eukaryotic translation initiation factor 3 subunit D)
- EIF4B (eukaryotic translation initiation factor 4B)
- ELF3 (E74 like ETS transcription factor 3)
- ERBB3 (erb-b2 receptor tyrosine kinase 3)
- FAS (Fas cell surface death receptor)
- FAXDC2 (fatty acid hydroxylase domain containing 2)
- FLRT2 (fibronectin leucine rich transmembrane protein 2)
- FOXO3 (forkhead box O3)
- FOXO4 (forkhead box O4)
- GALNT7 (polypeptide N-acetylgalactosaminyltransferase 7)
- GBP2 (guanylate binding protein 2)
- GCC2 (GRIP and coiled-coil domain containing 2)
- GDF15 (growth differentiation factor 15)
- GLRX (glutaredoxin)
- GPR137B (G protein-coupled receptor 137B)
- GPR37 (G protein-coupled receptor 37)
- GRB7 (growth factor receptor bound protein 7)
- GULP1 (GULP PTB domain containing engulfment adaptor 1)
- H2AC6 (H2A clustered histone 6)
- HBP1 (HMG-box transcription factor 1)
- HES1 (hes family bHLH transcription factor 1)
- HNMT (histamine N-methyltransferase)
- IER2 (immediate early response 2)
- IFITM1 (interferon induced transmembrane protein 1)
- IGBP1 (immunoglobulin binding protein 1)
- IGF2BP3 (insulin like growth factor 2 mRNA binding protein 3)
- IRS1 (insulin receptor substrate 1)
- IRS2 (insulin receptor substrate 2)
- ITPR3 (inositol 1,4,5-trisphosphate receptor type 3)
- JUNB (JunB proto-oncogene, AP-1 transcription factor subunit)
- KAT6B (lysine acetyltransferase 6B)
- KCNN4 (potassium calcium-activated channel subfamily N member 4)
- KLF2 (KLF transcription factor 2)
- KYNU (kynureninase)
- LAMP2 (lysosome associated membrane protein 2)
- LCN2 (lipocalin 2)
- LEFTY1 (left-right determination factor 1)
- LGALS3 (galectin 3)
- LOC100272216
- LXN (latexin)
- MAFF (MAF bZIP transcription factor F)
- MAN2A1 (mannosidase alpha class 2A member 1)
- MGLL (monoglyceride lipase)
- MKNK2 (MAPK interacting serine/threonine kinase 2)
- MLPH (melanophilin)
- MSLN (mesothelin)
- MVP (major vault protein)
- MXI1 (MAX interactor 1, dimerization protein)
- MYLIP (myosin regulatory light chain interacting protein)
- MYO6 (myosin VI)
- MYOF (myoferlin)
- MYRF (myelin regulatory factor)
- NCK2 (NCK adaptor protein 2)
- NDRG1 (N-myc downstream regulated 1)
- NT5C2 (5'-nucleotidase, cytosolic II)
- NUCB2 (nucleobindin 2)
- PAPSS2 (3'-phosphoadenosine 5'-phosphosulfate synthase 2)
- PDLIM5 (PDZ and LIM domain 5)
- PLAGL1 (PLAG1 like zinc finger 1)
- POLR1D (RNA polymerase I and III subunit D)
- PRKCH (protein kinase C eta)
- PRSS8 (serine protease 8)
- RAB9A (RAB9A, member RAS oncogene family)
- RAP1GAP (RAP1 GTPase activating protein)
- RGS10 (regulator of G protein signaling 10)
- RIOK3 (RIO kinase 3)
- RPL36 (ribosomal protein L36)
- RTN2 (reticulon 2)
- S100P (S100 calcium binding protein P)
- SAT1 (spermidine/spermine N1-acetyltransferase 1)
- SCGB2A1 (secretoglobin family 2A member 1)
- SECISBP2L (SECIS binding protein 2 like)
- SFRP1 (secreted frizzled related protein 1)
- SH3YL1 (SH3 and SYLF domain containing 1)
- SLC2A10 (solute carrier family 2 member 10)
- SNHG32 (small nucleolar RNA host gene 32)
- SQSTM1 (sequestosome 1)
- STAT6 (signal transducer and activator of transcription 6)
- STXBP2 (syntaxin binding protein 2)
- SYT1 (synaptotagmin 1)
- TFPI (tissue factor pathway inhibitor)
- TNFRSF10B (TNF receptor superfamily member 10b)
- TNNT1 (troponin T1, slow skeletal type)
- TOB1 (transducer of ERBB2, 1)
- TOM1L1 (target of myb1 like 1 membrane trafficking protein)
- TPCN1 (two pore segment channel 1)
- TRIM2 (tripartite motif containing 2)
- TSC22D1 (TSC22 domain family member 1)
- USP6NL (USP6 N-terminal like)
- WASHC4 (WASH complex subunit 4)
- WDR45 (WD repeat domain 45)
- ZMAT3 (zinc finger matrin-type 3)
- ZNF185 (zinc finger protein 185 with LIM domain)
- ZNF217 (zinc finger protein 217)
- ZNF277 (zinc finger protein 277)

Down-regulated or lower (117):
- ABAT (4-aminobutyrate aminotransferase)
- ACOT7 (acyl-CoA thioesterase 7)
- ACSL4 (acyl-CoA synthetase long chain family member 4)
- ADH1B (alcohol dehydrogenase 1B (class I), beta polypeptide)
- AGT (angiotensinogen)
- ALDH1A1 (aldehyde dehydrogenase 1 family member A1)
- ALDOC (aldolase, fructose-bisphosphate C)
- ATP6V0E2 (ATPase H+ transporting V0 subunit e2)
- BGN (biglycan)
- BIRC5 (baculoviral IAP repeat containing 5)
- BMP2 (bone morphogenetic protein 2)
- CCNA2 (cyclin A2)
- CCND1 (cyclin D1)
- CCND2 (cyclin D2)
- CCR2 (C-C motif chemokine receptor 2)
- CD24 (CD24 molecule)
- CD93 (CD93 molecule)
- CDC25A (cell division cycle 25A)
- CDC42 (cell division cycle 42)
- CDC6 (cell division cycle 6)
- CDCA3 (cell division cycle associated 3)
- CDH2 (cadherin 2)
- CDK1 (cyclin dependent kinase 1)
- CDK2AP1 (cyclin dependent kinase 2 associated protein 1)
- CDKN2A (cyclin dependent kinase inhibitor 2A)
- CDKN2C (cyclin dependent kinase inhibitor 2C)
- CHEK2 (checkpoint kinase 2)
- CKLF (chemokine like factor)
- CKS1B (CDC28 protein kinase regulatory subunit 1B)
- CKS2 (CDC28 protein kinase regulatory subunit 2)
- CLEC3B (C-type lectin domain family 3 member B)
- CLU (clusterin)
- COL15A1 (collagen type XV alpha 1 chain)
- CRELD2 (CRELD disulfide isomerase 2)
- CTPS1 (CTP synthase 1)
- CYP4B1 (cytochrome P450 family 4 subfamily B member 1)
- DCK (deoxycytidine kinase)
- DCXR (dicarbonyl and L-xylulose reductase)
- DHCR24 (24-dehydrocholesterol reductase)
- DHCR7 (7-dehydrocholesterol reductase)
- DNM1L (dynamin 1L)
- EBP (EBP cholestenol delta-isomerase)
- EFEMP1 (EGF-like fibulin extracellular matrix protein 1)
- ENO1 (enolase 1)
- EZH2 (enhancer of zeste 2 polycomb repressive complex 2 subunit)
- FASN (fatty acid synthase)
- FCER1A (Fc epsilon receptor Ia)
- FEN1 (flap structure-specific endonuclease 1)
- GAL (galanin and GMAP prepropeptide)
- GINS2 (GINS complex subunit 2)
- GNAS (GNAS complex locus)
- GSTA1 (glutathione S-transferase alpha 1)
- H4C3 (H4 clustered histone 3)
- HACD3 (3-hydroxyacyl-CoA dehydratase 3)
- HLA-DQA1 (major histocompatibility complex, class II, DQ alpha 1)
- HLA-DQB1 (major histocompatibility complex, class II, DQ beta 1)
- HMGCS1 (3-hydroxy-3-methylglutaryl-CoA synthase 1)
- HNRNPAB (heterogeneous nuclear ribonucleoprotein A/B)
- HPRT1 (hypoxanthine phosphoribosyltransferase 1)
- HSPA1A (heat shock protein family A (Hsp70) member 1A)
- HSPH1 (heat shock protein family H (Hsp110) member 1)
- IGHD (immunoglobulin heavy constant delta)
- KIF15 (kinesin family member 15)
- KPNA2 (karyopherin subunit alpha 2)
- KRT13 (keratin 13)
- KRT14 (keratin 14)
- KRT17 (keratin 17)
- KRT5 (keratin 5)
- KRT6B (keratin 6B)
- LAPTM4B (lysosomal protein transmembrane 4 beta)
- LMNB1 (lamin B1)
- LMO4 (LIM domain only 4)
- LUM (lumican)
- MAOA (monoamine oxidase A)
- MAOB (monoamine oxidase B)
- MCM10 (minichromosome maintenance 10 replication initiation factor)
- MCM4 (minichromosome maintenance complex component 4)
- MGP (matrix Gla protein)
- MYBL1 (MYB proto-oncogene like 1)
- MYBL2 (MYB proto-oncogene like 2)
- MYCBP (MYC binding protein)
- NETO2 (neuropilin and tolloid like 2)
- NPY1R (neuropeptide Y receptor Y1)
- NSD2 (nuclear receptor binding SET domain protein 2)
- P2RY14 (purinergic receptor P2Y14)
- PCCB (propionyl-CoA carboxylase subunit beta)
- PDE4B (phosphodiesterase 4B)
- PECAM1 (platelet and endothelial cell adhesion molecule 1)
- PEG10 (paternally expressed 10)
- PFN2 (profilin 2)
- PHGDH (phosphoglycerate dehydrogenase)
- PLAC8 (placenta associated 8)
- POSTN (periostin)
- PPIC (peptidylprolyl isomerase C)
- PPP2R1B (protein phosphatase 2 scaffold subunit Abeta)
- PRKAR2B (protein kinase cAMP-dependent type II regulatory subunit beta)
- PTGS2 (prostaglandin-endoperoxide synthase 2)
- PYCR1 (pyrroline-5-carboxylate reductase 1)
- QDPR (quinoid dihydropteridine reductase)
- RANBP1 (RAN binding protein 1)
- RRM2 (ribonucleotide reductase regulatory subunit M2)
- S100A2 (S100 calcium binding protein A2)
- SDF2L1 (stromal cell derived factor 2 like 1)
- SLC16A1 (solute carrier family 16 member 1)
- SLC5A6 (solute carrier family 5 member 6)
- SORBS1 (sorbin and SH3 domain containing 1)
- SPC25 (SPC25 component of NDC80 kinetochore complex)
- SPP1 (secreted phosphoprotein 1)
- STMN1 (stathmin 1)
- SULF1 (sulfatase 1)
- TCF4 (transcription factor 4)
- TMEM97 (transmembrane protein 97)
- TMPO (thymopoietin)
- TNS1 (tensin 1)
- TPSAB1 (tryptase alpha/beta 1)
- TSPAN13 (tetraspanin 13)
- VBP1 (VHL binding protein 1)
